Gene set: CPC011 VCAP 6H-diphenylcyclopropenone-10.0
Species: Homo sapiens
Database: Enrichr library LINCS L1000 Chem Pert
Set type: genes differentially expressed after treatment with a drug or compound
Resource: https://clue.io/

Up-regulated or higher (46):
- ABCA1 (ATP binding cassette subfamily A member 1)
- ACTL7A (actin like 7A)
- AKAP8L (A-kinase anchoring protein 8 like)
- AKAP9 (A-kinase anchoring protein 9)
- ALDH18A1 (aldehyde dehydrogenase 18 family member A1)
- ALDOB (aldolase, fructose-bisphosphate B)
- AMT (aminomethyltransferase)
- AMZ2 (archaelysin family metallopeptidase 2)
- ANK1 (ankyrin 1)
- ANKRA2 (ankyrin repeat family A member 2)
- ANKRD12 (ankyrin repeat domain 12)
- APOC1 (apolipoprotein C1)
- ATAD2 (ATPase family AAA domain containing 2)
- B3GALT1 (beta-1,3-galactosyltransferase 1)
- BAG4 (BAG cochaperone 4)
- BATF (basic leucine zipper ATF-like transcription factor)
- BNC2 (basonuclin zinc finger protein 2)
- BNIP3 (BCL2 interacting protein 3)
- CASKIN2 (CASK interacting protein 2)
- CD81 (CD81 molecule)
- CDHR1 (cadherin related family member 1)
- CEP97 (centrosomal protein 97)
- CIB2 (calcium and integrin binding family member 2)
- CLN3 (CLN3 lysosomal/endosomal transmembrane protein, battenin)
- DICER1 (dicer 1, ribonuclease III)
- DPT (dermatopontin)
- DRAM1 (DNA damage regulated autophagy modulator 1)
- DSG2 (desmoglein 2)
- EP300 (EP300 lysine acetyltransferase)
- FN1 (fibronectin 1)
- HEG1 (heart development protein with EGF like domains 1)
- HSP90B1 (heat shock protein 90 beta family member 1)
- HSPH1 (heat shock protein family H (Hsp110) member 1)
- IGHM (immunoglobulin heavy constant mu)
- LOXL1 (lysyl oxidase like 1)
- LYRM1 (LYR motif containing 1)
- MELK (maternal embryonic leucine zipper kinase)
- NAXD (NAD(P)HX dehydratase)
- PTK2B (protein tyrosine kinase 2 beta)
- RAB27A (RAB27A, member RAS oncogene family)
- RPAP1 (RNA polymerase II associated protein 1)
- SMC1A (structural maintenance of chromosomes 1A)
- SYNGR3 (synaptogyrin 3)
- TMEM258 (transmembrane protein 258)
- WDR26 (WD repeat domain 26)
- XK (X-linked Kx blood group antigen, Kell and VPS13A binding protein)

Down-regulated or lower (16):
CCNC, SMNDC1, ITFG2, ATP6V0E1, GPR135, ANGPT2, PLCB3, COX7C, UBE2J1, CHRNA2, H4C4, OTUB1, PLS1, CCDC144A, IL6ST, CPA2
